Gene list: BRD-K19220233_JNK-9L_SKBR3_3_h_1.11_um
Species: Homo sapiens
Database: Harmonizome dataset LINCS L1000 CMAP Signatures of Differentially Expressed Genes for Small Molecules
Set type: small molecule perturbation
Association: gene-small molecule associations by differential expression of gene following small molecule perturbation
Measurement: gene expression by L1000 assay

Increased expression (32):
- 1060P11.3
- ADAM10 (ADAM metallopeptidase domain 10)
- ADGRG6 (adhesion G protein-coupled receptor G6)
- BPHL (biphenyl hydrolase like)
- BST2 (bone marrow stromal cell antigen 2)
- CD47 (CD47 molecule)
- CFB (complement factor B)
- CHL1 (cell adhesion molecule L1 like)
- COL3A1 (collagen type III alpha 1 chain)
- CTSA (cathepsin A)
- CTSB (cathepsin B)
- FLNA (filamin A)
- HOXA5 (homeobox A5)
- HOXC6 (homeobox C6)
- HPGD (15-hydroxyprostaglandin dehydrogenase)
- IFITM1 (interferon induced transmembrane protein 1)
- KLK3 (kallikrein related peptidase 3)
- LIPA (lipase A, lysosomal acid type)
- LTB (lymphotoxin beta)
- MEIS1 (Meis homeobox 1)
- PRAME (PRAME nuclear receptor transcriptional regulator)
- PRKACB (protein kinase cAMP-activated catalytic subunit beta)
- PRKAR2B (protein kinase cAMP-dependent type II regulatory subunit beta)
- PTGS1 (prostaglandin-endoperoxide synthase 1)
- SKAP2 (src kinase associated phosphoprotein 2)
- SLC39A4 (solute carrier family 39 member 4)
- SMC1A (structural maintenance of chromosomes 1A)
- SPON1 (spondin 1)
- SRPX (sushi repeat containing protein X-linked)
- TIMP3 (TIMP metallopeptidase inhibitor 3)
- UGT2B28 (UDP glucuronosyltransferase family 2 member B28)
- XIST (X inactive specific transcript)

Decreased expression (69):
MAT2A, AUTS2, CCL19, MAK16, HES1, SINHCAF, DCLK1, KRT19, SOX9, ZBTB18, CD24, PLK2, TBPL1, MYC, TGFBR2, SLC20A1, CXCL12, CA12, WEE1, GATA3, CEBPZ, SLC30A1, EIF1AY, RSBN1, DDX3Y,
ZNF217, PTPRN2, CADM1, ADO, IGHM, ZHX2, CLU, SMYD2, TM4SF1, DBF4, INHBB, KRT14, IL1R2, PTGES, DKK1, TGIF1, JCHAIN, JAG1, ABL1, STK17A, SDC4, SPP1, NPY1R, S100A2, BASP1,
NTRK2, DDIT4, MAPK6, IER3, KIF14, DYRK2, TIPARP, SERPINA1, PER2, RBPMS, ARID4B, RRAS2, NUP62, BAMBI, KDM5D, NET1, HSPB8, NFIL3, SMAD7
